CPC006 VCAP 6H-curcumin-48.0
Homo sapiens, Enrichr library LINCS L1000 Chem Pert

Set type: genes differentially expressed after treatment with a drug or compound
Resource: https://clue.io/

Up-regulated or higher (167):
A4GALT, ABCF2, ACKR4, ADH5, ADSS2, AFF1, AGO2, AKR1C3, ALDH18A1, ALDOB, ANGPT2, AP1S1, AP3B1, AP5Z1, APOE, ARHGAP11A, ARHGAP12, ARHGEF18, ARID1A, ARID5B, ARL4C, ART1, ASPH, ASRGL1, ATG13,
ATP2B2, AURKA, BBLN, BRCA2, C11orf58, C11orf71, C5, CARMIL1, CAT, CBX7, CCDC59, CCL25, CD93, CEP104, CIZ1, CLDN7, CLEC4A, CLTA, CNTN1, COL11A2, CTBP1, DCLK1, DCUN1D4, DDX17, DHRS7,
DICER1, DKFZP434A062, DOCK6, DPM2, DPT, EDA2R, EGLN1, EID1, EIF2S2, EIF4E, EPOR, EPS8L1, EPS8L2, ERAL1, ERG, FBXL8, FGA, FGF14, FKBP14, FOXC2, GJB3, GLO1, HDGFL3, HEMK1, HIGD2A,
HNF4G, HSP90B1, HSPH1, IBTK, IFI44L, IL17RC, IL1R2, INVS, IPO13, ISYNA1, ITGB4, ITSN1, KATNA1, KCNAB1, KCND3, KDM4C, KHK, KHSRP, KIF1C, KLHL35, KLK8, KXD1, LAP3, LHCGR, LILRB3,
LOC145678, LOXL3, MAB21L1, MAGEB2, MARCKS, MELK, MLN, MUC3A, NEU2, NEUROG3, NPHP4, NPTX1, NR2E3, NREP, OGFOD2, OR10H2, OR10H3, PARD3, PAX4, PCDH7, PCDHA9, PDLIM4, PHF24, PHGDH, PKLR,
PMEPA1, PPFIBP1, PPIA, PPP2R2D, PRCP, PROM1, PSORS1C2, PTK2B, PTMA, PTPN21, RAD51C, RASA1, RFC2, RGS9, RNF34, STUM, SUV39H1, SYK, TADA3, TAF4, TANK, TGFB2, TNPO2, TPP1, TRPM3,
UGCG, VASP, WNT7A, WSB1, WSB2, XBP1, XK, ZCCHC24, ZNF10, ZNF512B, ZNF586, ZNF768, ZSCAN18, ZSCAN2, ZSWIM1, ZWILCH, ZWINT

Down-regulated or lower (203):
GABBR2, ALCAM, CTSH, QTGAL, CCN2, ALX4, ASMT, TAPBPL, GABRP, CD6, HFE, QTMAN, FCGBP, H3C8, TMCO1, GLS, AK2, COG4, DLGAP1, LDB3, GCNT3, IFFO1, APRT, CACNA1S, MYDGF,
NRCAM, CREB1, NRAS, IL27RA, CD63, PSMD9, HESX1, ACAT1, AOC1, KCNK7, TANC2, TMEM248, KCNH1, DCAF8, DDX3X, ARL1, EXOSC4, LEPR, BUB1, LRPAP1, CACNA1I, EIF5, HSD17B12, BBS9, AOX1,
EIF3G, API5, RAI14, EPO, APOC2, CGREF1, ABCE1, ISOC1, BPIFA1, PLAAT1, CPSF7, HEY1, PSME2, LHX1, DCLK2, ATXN7L1, VAPB, ALOX5, FOXL1, ACSBG1, CREBBP, SESN1, CCT6A, LPCAT4, H4C4,
BLOC1S1, ZNF821, CHST3, NNT, COL6A1, DDB2, CBX8, CSNK1A1, STAT3, BTRC, HDLBP, ZNF148, NOSIP, CRYZL1, RALA, DYRK2, AUH, BUD31, AKAP13, AGGF1, CALU, CTSE, GALK2, AKR1A1, PLPP3,
FAN1, CAD, GYS1, CYB5B, BCAT1, CYTH4, GLDC, CEACAM1, ACOX1, JMJD6, GOLGA7, GRM1, PUM2, FAM234B, KIF14, PLEKHH3, FH, CLCN4, FBXO11, HERC5, CYP2C9, PSMD2, RFX5, GUCA2B, HAND2,
CASP3, MTERF3, ARHGEF17, AMBN, CREBZF, COPB2, NSD2, PPP2R5D, GNA12, VIPAS39, CASP10, FKBP4, ICAM3, RGS5, DNAH3, CDC37, REEP5, DSC3, HSPA13, ARID3B, CORO2A, BCAT2, ATP5F1C, PTPN6, BRCA2,
CDKN2D, ADGRB3, GRAMD1C, SNHG20, GOSR2, AMIGO2, LPGAT1, DENR, BMP7, BAHD1, KBTBD2, CYFIP2, TXNL4B, GARRE1, ASGR2, EGFR, MYLK, HROB, LIPA, CSNK2A1, OSM, DALRD3, IL17RC, FBXL12, KLF9,
ATIC, ARHGAP25, DGCR8, P2RY13, DUSP14, PREPL, TP53BP1, HRK, ZBTB35, B4GALT7, CD44, FANCI, USP14, ACHE, SPAG7, SMNDC1, AGRN, ARHGDIA, DUSP1, ZNF83, RBPMS, CYB5R2, BNIP3L, CRBN, TSR3,
ATP6V1F, CSPG4, MAPKAPK2
